# AA-99-HG56_10uM

Organism: Homo sapiens
Source: Harmonizome dataset NIBR DRUG-seq U2OS MoA Box Gene Expression Profiles
Set type: drug perturbation
Association: gene-drug perturbation associations by differential expression of gene following drug perturbation
Measurement: gene expression by RNA-seq

Dose=10uM, Norketotifen, Histamine Receptor Antagonists targeting HRH1, HRH4, HRH2, HRH3 (Novartis, 9904236)

Increased expression (1):
PGP

Link: https://pubchem.ncbi.nlm.nih.gov/compound/9904236
